Gene set: Distinctions Proprioceptors Supplying Tibialis GSE71028 1
Species: Mus musculus
Database: Enrichr library RNAseq Automatic GEO Signatures Mouse
Study: GSE71028
Set type: genes differentially expressed between conditions of a GEO RNA-seq study

Up-regulated or higher (250):
6430548M08Rik, AC139131.1, Acin1, Adam12, Adam19, Adamts16, Adgra1, Adgrl2, Adra2b, Adss1, Agmat, Agrn, Alg12, Alkbh1, Amigo2, Amotl2, Apobec2, Arfgef3, Arhgap24, Arhgap36, Arhgef11, Arid3b, Ark2c, Arsb, Asb1,
Ass1, Atf6b, B4galnt1, BC048403, Bcam, Bcl9l, Best3, Bmper, Brinp3, Ca2, Cacna1c, Cacna2d3, Calb1, Caln1, Calu, Camta2, Ccdc87, Ccnd1, Cdh13, Cdh24, Cdh4, Cdkn1a, Chd7, Chrna4, Ciz1,
Cntn4, Cntnap4, Cntnap5c, Coch, Cpne8, CR974586.6, Crhr2, Crisp1, Csnk1g2, Ctxnd1, Cyp1b1, Cyp4f16, D430041D05Rik, D7Ertd443e, Dapk1, Dchs2, Ddx19a, Dgkk, Dhdds, Dhrs1, Disp2, Dmap1, Dusp14, Dzank1, Efemp1,
Ehd4, Elfn1, Emp1, Hlf, Epha6, Ephx2, Esyt3, Etv3, Fam43a, Fastk, Fbxo22, Fbxo41, Fhit, Filip1l, Fstl4, Fxyd6, Galk2, Galnt18, Ggnbp1, Gm20517, Gm28036, Gm3375, Gm7488, Gng4, Golm1,
Gpr101, Gpr26, Gpx3, Gramd1b, Grem2, Grhl3, Grm3, Gucy1a1, Hexim2, Hhatl, Hrc, Hs6st1, Hsd3b1, Hspa12b, Hspb7, Ift57, Igfbp5, Iglon5, Igsf21, Il17ra, Insyn2a, Isg20l2, Itpripl2, Kcnd3, Kcnk9,
Khdrbs2, Khdrbs3, Kif3b, Layn, Lmcd1, Lsg1, Mab21l2, Map3k10, Mapk8ip2, Meis2, Mex3d, Mocs1, Mrpl4, Mxra8, Myh10, Myl2, Mylk4, Nadsyn1, Ncam1, Nedd9, Nhsl2, Nkx1-2, Npas3, Nr2f1, Nrsn2,
Nxpe3, Obscn, Onecut2, Oxtr, Pard3b, Parp2, Pcdh7, Pcdhga12, Pcdhga4, Pdcd6ip, Pdia4, Peg10, Phactr1, Pick1, Plaat1, Plxna2, Pmfbp1, Prkch, Psd3, Ptgfr, Pusl1, Pvalb, Qrfprl, Rasgrf1, Rbm24,
Rcan2, Rffl, Rgma, Rhot2, Rit2, Rogdi, Rps6ka6, Samd1, Scara3, Sdk1, Sdk2, Sel1l3, Sema3d, Sema5a, Sema7a, Sertm2, Sesn2, Sfmbt2, Sgsm2, Slc15a2, Slc25a35, Slc30a10, Slc35c1, Slc35f2, Slc38a4,
Slc39a10, Slc41a3, Slc50a1, Slc6a17, Slc8a1, Slco3a1, Smim45, Smyd1, Spred3, Spry3, Srebf1, St6galnac5, Stk32b, Stum, Syt17, Tacr3, Tdrd1, Tenm1, Tenm3, Tent5c, Thsd7b, Timm8b, Tmem255a, Tmem81, Tmie,
Tram2, Trpc5, Trrap, Ttyh3, Tuba8, Ube2q1, Unc5a, Unc80, Unk, Usp53, Vat1l, Vstm2b, Vwa2, Wdr7, Wdr90, Ypel4, Zc3h3, Zfhx3, Zfp369, Zfp41, Zfp462, Zfp524, Zfp708, Zfp773, Zfp784

Down-regulated or lower (250):
Fam149b, Samd9l, Olfm3, Lrrtm4, Kctd15, Sat2, Retreg2, Kif26b, Snhg11, Grem1, Ak5, Ccng1, Mpz, Slitrk2, Rbms3, Yipf6, Micu1, Fa2h, Kirrel3, Itga4, Adissp, Frmd3, Bcl9, Peli2, Brinp1,
Pdk2, Tmem176a, Cep128, Npy1r, Usp13, Cdh10, Me3, Plpp4, Steap3, Laptm4b, Gabarap, Mme, Cdh7, Terf2ip, Ufd1, Mycbp, Lcp1, Rtn3, Fads1, Dgcr2, Eif3e, Crtac1, Foxn3, Pknox2, Heg1,
Glo1, Mtss1, Ralyl, Mtif2, Clrn1, Tsc22d2, Bnc2, Fgf1, Draxin, Tmem167, Tcerg1l, Ddah1, Chd3, Stard5, Cplx1, Egln3, Bace2, Doc2b, Id3, Tmem254, Rspo2, Pard6b, Rnf123, Susd6, Edil3,
Etv1, Luc7l3, Myo1b, Mtus1, Ube2e3, Htr2c, Mical2, Kcnip4, Sdf4, Pitpnm3, Galm, Asic3, Mapt, Gabrg1, Ext1, Acot9, Xk, Cab39l, Cadm1, Sobp, Ndst4, Fam3a, Ppp3ca, Pappa2, Gnas,
Lamp2, Ap3m1, Spp1, Emid1, A630023A22Rik, Pou4f3, 9330132A10Rik, Gpr180, Cd44, Dgkg, Syt1, Lrrn1, Cux1, Eif4enif1, Gm17538, Lingo1, Jun, Kcnma1, Rfc5, Nek7, Gm29609, Knop1, Adora1, Rsad2, Ash1l,
Rev3l, Trpm3, Epha7, Kpna4, Pus7, Casp9, Pbx3, 1110032F04Rik, Tmod3, Ppp1r14c, LHFP, Sh3bgrl, Man1c1, mt-Co1, Gm8730, Sema6d, Bmp2k, Yes1, Ift22, Zmym5, Bmp5, Ola1, Arglu1, Lrrc8b, Runx1t1,
Ust, Cdh20, Tnks, Zfp503, Hapln1, Bmpr2, Kcna4, Tmem47, Adgrl3, Itga2, Slc12a2, Pcdh19, Elovl7, Reep5, Prkar2b, Rasl11b, Nfu1, Rab2a, Gch1, Rimkla, Slu7, Prss12, Ssbp2, Tmem229a, Xylt1,
Wls, Rbms1, Dmrtb1, Klhl13, Vsnl1, Zdhhc23, Fam110b, Aplp2, Matn3, Sp3, Gabra3, Steap4, Alcam, Sorcs1, Gna13, Tmem200a, Pcdh17, Ebf1, Pla2g7, Cep89, Cacng5, Map3k20, Pdcd4, Cadm2, Me1,
Ncam2, Cibar1, Serpini1, Myrip, Septin3, mt-Cytb, Tspan9, Nrxn1, Tpk1, Lmo4, Bod1, Lsamp, Pik3r1, Phtf2, Ncald, Gpc5, Myo1e, Ipcef1, Rnf13, Ppargc1a, Stc1, Slitrk3, Nlk, P2rx3, Cdh11,
R3hcc1l, Ints4, Ca10, Hey1, Klf3, Fgf18, Gabra5, Serpina3g, St3gal6, Olfm1, Serpine2, Nbea, Prex2, Ankrd34c, Ctnnd2, Nectin3, Sestd1, Spock1, Basp1, Map3k4, Acaa2, Rgs4, Slc9a9, Cpeb1, Elovl6
